Organism: Homo sapiens
Source: Enrichr library LINCS L1000 Chem Pert
Set type: genes differentially expressed after treatment with a drug or compound
Resource: https://clue.io/

Up-regulated or higher (50):
RETREG1, MUC4, WFDC2, LOC100505650, DEFB1, IFI6, VDAC1, HOXC6, KLHL21, NRIP1, ISG15, ISOC1, MME, WNT5A, DRC9, CD24, H1-2, IL13RA2, MX2, SUB1, RRAD, GHR, CDC42, GPER1, PCSK5,
CLEC2B, PDZK1IP1, H2AC6, AMDHD2, MMP7, S100A4, SERPINA1, MTCL1, IFI27, VTCN1, CASP10, CAPN1, ADIRF, PPL, JCHAIN, KRT13, GABRP, CRIP1, CSTA, P4HTM, ACLY, ACACB, ZMYM2, TXNIP, TPPP3

Down-regulated or lower (41):
- PFKP (phosphofructokinase, platelet)
- OPN3 (opsin 3)
- DDAH1 (dimethylarginine dimethylaminohydrolase 1)
- ENC1 (ectodermal-neural cortex 1)
- SULF1 (sulfatase 1)
- TNNT1 (troponin T1, slow skeletal type)
- FBXO21 (F-box protein 21)
- TMEM158 (transmembrane protein 158)
- MICAL2 (microtubule associated monooxygenase, calponin and LIM domain containing 2)
- APOE (apolipoprotein E)
- CD200 (CD200 molecule)
- PSD3 (pleckstrin and Sec7 domain containing 3)
- PLOD2 (procollagen-lysine,2-oxoglutarate 5-dioxygenase 2)
- CA12 (carbonic anhydrase 12)
- PNMA2 (PNMA family member 2)
- IGHM (immunoglobulin heavy constant mu)
- FOXG1 (forkhead box G1)
- ITGB5 (integrin subunit beta 5)
- SCNN1A (sodium channel epithelial 1 subunit alpha)
- PRSS23 (serine protease 23)
- TNS3 (tensin 3)
- SH3BP4 (SH3 domain binding protein 4)
- TIMP3 (TIMP metallopeptidase inhibitor 3)
- DEPTOR (DEP domain containing MTOR interacting protein)
- ITM2A (integral membrane protein 2A)
- CRKL (CRK like proto-oncogene, adaptor protein)
- CNN3 (calponin 3)
- DUSP4 (dual specificity phosphatase 4)
- BTG3 (BTG anti-proliferation factor 3)
- PRKCH (protein kinase C eta)
- RHOBTB3 (Rho related BTB domain containing 3)
- PDGFC (platelet derived growth factor C)
- INHBA (inhibin subunit beta A)
- TPD52L1 (TPD52 like 1)
- AGPAT5 (1-acylglycerol-3-phosphate O-acyltransferase 5)
- AZGP1 (alpha-2-glycoprotein 1, zinc-binding)
- COL13A1 (collagen type XIII alpha 1 chain)
- IFRD2 (interferon related developmental regulator 2)
- CCND2 (cyclin D2)
- RANBP1 (RAN binding protein 1)
- EREG (epiregulin)

Gene list: LJP009 MCF7 24H-PD-0325901-0.12
